Organism: Homo sapiens
Source: Harmonizome dataset CMAP Signatures of Differentially Expressed Genes for Small Molecules
Set type: small molecule perturbation
Association: gene-small molecule associations by differential expression of gene following small molecule perturbation
Measurement: gene expression by microarray

Increased expression (99):
ABHD3 ADM2 ALDH3B1 ARHGAP5 ARMCX3 ASPH ATF7IP2 ATRX BAG2 BMAL1 BRD2 BTN2A1 CAND1 CCNG2 CHORDC1 COG5 CPD CPT2 CSRP2 CYB561 DDIT4 DHRS2 DNAJA1 DNAJB1 DNAJB4
DNAJC12 DYRK2 EDEM3 EFNB3 ELMO2 ETV5 FGFR2 GFPT1 GLRX GPR3 HERPUD1 HOXB5 HSP90B1 HSPA1A HSPA4L HSPA5 HSPA6 HSPE1 HSPH1 HYOU1 LDLR LPAR1 LRIF1 LRRC61 LZTFL1
MAML3 MAPKAPK2 MBNL2 ME1 MED14 MIR22HG NAP1L2 NCKAP1 NTRK3 NUCB2 NUDT4 NXT2 P4HA2 PCGF1 PDIA4 PJA2 PRB1 PRSS16 RBM5 RPS2 RPS6KA4 SDF2L1 SEC24D SEL1L SERP1
SERPINH1 SH3BGR SHC1 SHCBP1 SLC20A2 SLC33A1 SLC5A3 SLC7A11 SLPI SORT1 SPN SSR1 STAT3 TMED7 TPST2 TRIM2 TSPYL2 TVP23B UFL1 VCP VPS39 ZMYND8 ZNF140 ZNF165

Decreased expression (97):
- ACKR3 (atypical chemokine receptor 3)
- AMDHD2 (amidohydrolase domain containing 2)
- ANKZF1 (ankyrin repeat and zinc finger peptidyl tRNA hydrolase 1)
- ATP13A2 (ATPase cation transporting 13A2)
- B3GNT4 (UDP-GlcNAc:betaGal beta-1,3-N-acetylglucosaminyltransferase 4)
- BAMBI (BMP and activin membrane bound inhibitor)
- BBC3 (BCL2 binding component 3)
- BRINP3 (BMP/retinoic acid inducible neural specific 3)
- C1orf159 (chromosome 1 open reading frame 159)
- C2CD2 (C2 calcium dependent domain containing 2)
- CA11 (carbonic anhydrase 11 (inactive))
- CCDC85C (coiled-coil domain containing 85C)
- CDT1 (chromatin licensing and DNA replication factor 1)
- CENPO (centromere protein O)
- CETN1 (centrin 1)
- CILP (cartilage intermediate layer protein)
- CLN6 (CLN6 transmembrane ER protein)
- COPZ2 (coat protein complex I subunit zeta 2)
- CORO2A (coronin 2A)
- CPN1 (carboxypeptidase N subunit 1)
- CYP1A1 (cytochrome P450 family 1 subfamily A member 1)
- DAGLA (diacylglycerol lipase alpha)
- DMBT1 (deleted in malignant brain tumors 1)
- DNAAF2 (dynein axonemal assembly factor 2)
- DUSP8 (dual specificity phosphatase 8)
- ECE2 (endothelin converting enzyme 2)
- EGLN2 (egl-9 family hypoxia inducible factor 2)
- ELP3 (elongator acetyltransferase complex subunit 3)
- ERCC4 (ERCC excision repair 4, endonuclease catalytic subunit)
- EVPL (envoplakin)
- EXOC3 (exocyst complex component 3)
- GLS2 (glutaminase 2)
- GMIP (GEM interacting protein)
- GRPR (gastrin releasing peptide receptor)
- H1-2 (H1.2 linker histone, cluster member)
- H1-4 (H1.4 linker histone, cluster member)
- H4C11 (H4 clustered histone 11)
- HS3ST2 (heparan sulfate-glucosamine 3-sulfotransferase 2)
- ID1 (inhibitor of DNA binding 1)
- IER2 (immediate early response 2)
- ILK (integrin linked kinase)
- INE1 (inactivation escape 1)
- JMJD4 (jumonji domain containing 4)
- JUNB (JunB proto-oncogene, AP-1 transcription factor subunit)
- KRT8P12 (keratin 8 pseudogene 12)
- LRFN4 (leucine rich repeat and fibronectin type III domain containing 4)
- MAPK12 (mitogen-activated protein kinase 12)
- MLYCD (malonyl-CoA decarboxylase)
- MMP17 (matrix metallopeptidase 17)
- MNX1 (motor neuron and pancreas homeobox 1)
- MRM1 (mitochondrial rRNA methyltransferase 1)
- MTARC1 (mitochondrial amidoxime reducing component 1)
- MYC (MYC proto-oncogene, bHLH transcription factor)
- NFKBIA (NFKB inhibitor alpha)
- NFKBIL1 (NFKB inhibitor like 1)
- NPPA (natriuretic peptide A)
- NUDT2 (nudix hydrolase 2)
- OCLN (occludin)
- OFD1 (OFD1 centriole and centriolar satellite protein)
- PDE8B (phosphodiesterase 8B)
- POLE2 (DNA polymerase epsilon 2, accessory subunit)
- PPP2R2D (protein phosphatase 2 regulatory subunit Bdelta)
- PRKCD (protein kinase C delta)
- RAPGEFL1 (Rap guanine nucleotide exchange factor like 1)
- RASGRP1 (RAS guanyl releasing protein 1)
- RFC4 (replication factor C subunit 4)
- RPP25 (ribonuclease P/MRP subunit p25)
- RRP1 (ribosomal RNA processing 1)
- SCNN1G (sodium channel epithelial 1 subunit gamma)
- SCO2 (synthesis of cytochrome C oxidase 2)
- SLC27A6 (solute carrier family 27 member 6)
- SLC4A1 (solute carrier family 4 member 1 (Diego blood group))
- SLC4A2 (solute carrier family 4 member 2)
- SMAD7 (SMAD family member 7)
- SURF2 (surfeit 2)
- SYTL2 (synaptotagmin like 2)
- TAF5L (TATA-box binding protein associated factor 5 like)
- TCP10L3 (t-complex 10 like 3 (pseudogene))
- THAP11 (THAP domain containing 11)
- TIPIN (TIMELESS interacting protein)
- TMEM186 (transmembrane protein 186)
- TMEM51 (transmembrane protein 51)
- TMEM8B (transmembrane protein 8B)
- TNFRSF12A (TNF receptor superfamily member 12A)
- TNFRSF21 (TNF receptor superfamily member 21)
- TOE1 (target of EGR1, exonuclease)
- TPST1 (tyrosylprotein sulfotransferase 1)
- TRAF2 (TNF receptor associated factor 2)
- TRAPPC12 (trafficking protein particle complex subunit 12)
- TUT1 (terminal uridylyl transferase 1, U6 snRNA-specific)
- ZBED1 (zinc finger BED-type containing 1)
- ZBED2 (zinc finger BED-type containing 2)
- ZBTB25 (zinc finger and BTB domain containing 25)
- ZNF219 (zinc finger protein 219)
- ZNF250 (zinc finger protein 250)
- ZNF32 (zinc finger protein 32)
- ZNF74 (zinc finger protein 74)

Gene set: geldanamycin-593
